Organism: Homo sapiens
Source: Harmonizome dataset Carcinogenome Chemical Perturbation Carcinogenicity Signatures
Set type: small molecule perturbation
Association: gene-small molecule perturbation associations by differential expression of gene following small molecule perturbation
Measurement: gene expression by L1000 assay

Increased expression (32):
- PEX11A (peroxisomal biogenesis factor 11 alpha)
- E2F2 (E2F transcription factor 2)
- HYOU1 (hypoxia up-regulated 1)
- P4HTM (prolyl 4-hydroxylase, transmembrane)
- CHMP6 (charged multivesicular body protein 6)
- NOSIP (nitric oxide synthase interacting protein)
- MYLK (myosin light chain kinase)
- PPARG (peroxisome proliferator activated receptor gamma)
- GATA3 (GATA binding protein 3)
- HEBP1 (heme binding protein 1)
- CEP57 (centrosomal protein 57)
- SKIC8 (SKI8 subunit of superkiller complex)
- NOTCH1 (notch receptor 1)
- TXNL4B (thioredoxin like 4B)
- LSR (lipolysis stimulated lipoprotein receptor)
- MAP7 (microtubule associated protein 7)
- CCL2 (C-C motif chemokine ligand 2)
- POLE2 (DNA polymerase epsilon 2, accessory subunit)
- WDTC1 (WD and tetratricopeptide repeats 1)
- CXCR4 (C-X-C motif chemokine receptor 4)
- TBP (TATA-box binding protein)
- CSK (C-terminal Src kinase)
- AGPAT1 (1-acylglycerol-3-phosphate O-acyltransferase 1)
- TMEM51 (transmembrane protein 51)
- GID4 (GID complex subunit 4 homolog)
- KIF14 (kinesin family member 14)
- CDK19 (cyclin dependent kinase 19)
- FOXJ3 (forkhead box J3)
- GATA2 (GATA binding protein 2)
- RAC2 (Rac family small GTPase 2)
- KIT (KIT proto-oncogene, receptor tyrosine kinase)
- DCUN1D4 (defective in cullin neddylation 1 domain containing 4)

Decreased expression (27):
ZNF586, DNM1L, OXA1L, LDHD, SLC7A5, SUPV3L1, NUP93, CDC20, PEG10, CPSF4, SNX11, CDC25B, TLR4, PCNA, GRWD1, TLCD3A, TRANK1, TM9SF2, NECTIN4, CCNB1, HLA-DMA, DYNC1LI1, ACAA1, BICD1, KCNK5,
KDM3B, TCTN1

Gene set: CRCGN014_HEPG2_3H:N18
methyl carbamate 40.2 um perturbation at 3 h in HEPG2 (Carcinogenome)
